Gene list: MAPKAPK2 knockdown 96h PC3
Species: Homo sapiens
Database: Enrichr library L1000 Kinase and GPCR Perturbations
Set type: genes differentially expressed after knockdown, knockout, mutation or overexpression of the named gene
Resource: https://clue.io/

Up-regulated or higher (300):
ABCB11, ACHE, ADARB2, ADGRF1, ADRA1A, ADRA1B, ARFIP2, ARID5B, ASIC3, ATP6V0D1, ATP6V0E1, B3GALT5, BAZ2A, BET1L, BPNT1, BRDT, BTBD7, C14ORF56, CA5A, CABP5, CATSPERB, CBLB, CCDC121, CEMP1, CERNA1,
CHRNA4, CHRNA6, CHRNB3, CHRND, CLCA3P, CMKLR2, CMPK1, COL4A6, COQ8B, CPT2, CRYBB1, CYP19A1, CYP2A7P1, CYP2R1, CYP2U1, DBT, DKFZP434C153, DNAJC28, DNASE2B, DUSP22, EIF3F, ELN, ELP6, EPB41L4A, EPB41L4A-DT,
EPM2A, EPN3, EXO5, F11, F2RL2, F2RL3, FAM114A2, FAM13C, FBLN1, FBXL18, FBXO11, FBXO4, FCGR1A, FETUB, FEZ2, FGF8, FMO6P, FZD5, FZR1, GAPDH, GARNL3, GCKR, GGCX, GJA5, GM2A,
GNRH1, GON4L, GP5, GPR85, GRM2, GSTA1, H2BC15, HBBP1, HCN4, HES2, HEXA-AS1, HIC1, HOXA6, HOXB1, HPS1, HUNK, ICOSLG, IFNA1, IFNW1, IL21R, IL23A, IL5RA, INSRR, IRF4, IRGC,
JPH2, KCNV2, KCTD7, KLRA1P, KLRC4, LATS1, LCOR, LDHA, LHCGR, LINC00588, LINC01587, LLPH, LOC100127886, LOC157562, LOC284244, LOC440792, LPAL2, LRP2BP, LRTM1, LY9, MACO1, MAGEB4, MAGEL2, MAGT1, MAP3K13,
MASP2, MC3R, MED18, MGAT3, MGST2, MINDY2, MOG, MOS, MTRF1, MVK, MYBPH, MYF5, MYL4, MYO7B, NCOA2, NDUFAF7, NEU2, NEUROD4, NFE2L2, NHLH2, NIPAL3, NLGN4Y, NOP14-AS1, NOX3, NPY4R,
NR1I3, NRDE2, NYX, OCLM, OCM2, ONECUT1, OPRD1, OR10H2, OR11A1, OR3A1, OR7E19P, OR7E24, OTULINL, PAPPA2, PARP11, PAX3, PCDH11X, PCDHB17P, PCSK6, PDE11A, PDHX, PDLIM7, PDPN, PEX5L, PHF14,
PHF20L1, PIK3C2G, PKD2L2, PLA2R1, PLCH2, PLEKHH3, PLXNB3, PMCHL1, PMM2, POFUT2, POU6F2, PPARD, PPBPP2, PPEF2, PPP4R4, PPY2P, PRDM11, PRDM5, PREB, PREP, PRKAG1, PRL, PROZ, PSG3, PTTG2,
QPCTL, QRSL1, RAB40A, RAB9BP1, RAD21L1, RALGAPB, RAN, RAPGEF3, RARA, RARS2, RASAL2, RDH16, REL, RNF122, RNF17, RPIA, RPL22, RPL7, RPS19, RPS7, SAA3P, SARDH, SBNO1, SCAND2P, SDAD1,
SEMG1, SEMG2, SEPTIN4, SERPINA10, SGCD, SH3PXD2A, SHH, SLC11A2, SLC22A14, SLC25A16, SLC28A3, SLC35B1, SLC35H1, SLC38A7, SLC48A1, SLC9A3, SLCO1A2, SMIM2, SMNDC1, SMR3A, SNTA1, SPACA1, SPATA31F2P, SPATS2, SPO11,
SPR, SRD5A3, SSTR1, STARD5, TAT, TBL1Y, TBX21, TCP10L, TGFB3, THAP9, THNSL1, TLL1, TMEM115, TMEM144, TMEM63A, TMPRSS6, TP53AIP1, TPT1, TRIM3, TRPC3, TRPC5, TRPM3, TTPAL, UBC, UNC93A,
USP46, UTF1, VAV2, VHL, VPS39, YWHAH-AS1, ZBTB35, ZFAND3, ZNF136, ZNF214, ZNF224, ZNF234, ZNF276, ZNF335, ZNF384, ZNF44, ZNF468, ZNF614, ZNF674, ZNF79, ZNF80, ZNF81, ZNF814, ZPR1P1, ZSWIM8

Down-regulated or lower (300):
ABCC9, ABI2, ACE, ACSBG2, ACTG1, ADAM20, ADAM5, ADCK2, ADCYAP1R1, ADRB1, ADTRP, AFF3, AGK, AK2, AMBN, ANKRD26, ANP32CP, ARR3, ASF1B, ATXN3L, ATXN8OS, BAG3, BFSP1, BLVRA, BMP8A,
BMPR1B, BRAF, BRSK2, BTG4, C11orf16, C16orf95, C1QL1, CACYBP, CAMK1G, CASP10, CASR, CAT, CCDC70, CCDC87, CCHCR1, CCKAR, CCZ1, CDKL2, CEP131, CEP41, CETN1, CFAP70, CHRNA3, CNR2, COG4,
COL4A3, COPS6, CRYGD, CSNK1G1, CTAGE11P, CTNNA3, CYB5B, DCLK2, DDO, DDX28, DENND6B, DGCR5, DIPK2B, DLGAP1, DLGAP2, DRD1, DUS4L, EEF1B2, ELAC1, EPS15L1, EYA3, FAM224A, FBXO22, FEV, FLJ21369,
FLT1, FLT4, FNDC11, FOXI1, FOXN3-AS2, FSCN3, G6PC2, GABRD, GABRG3, GEMIN7, GID4, GJB4, GLE1, GLP1R, GLRA2, GNPDA1, GPR21, GPR50, GPR52, GRIP2, GSN-AS1, GSTT4, GUCA1A, H1-1, H2AC15,
H4C13, HAUS5, HIPK3, HLA-DRB4, HMGB1, HNRNPA2B1, HNRNPU, HOXB6, HRH2, HRH3, HROB, HS3ST3B1, HTR1E, HTR6, HYDIN, IFT74, IGHG1, IL1RAPL2, IL27RA, ILF3, INVS, KATNB1, KCNA2, KCNA6, KCNIP2,
KCNJ4, KCNJ5, KIR2DS3, KIR2DS4, KIR3DX1, KLF15, KLHL29, KPNA5, KRT38, KRTAP1-3, KRTAP2-4, KRTAP4-7, LINC02249, LOC389906, LOC51145, LOC79015, MACROH2A1, MAGOH2P, MAP3K19, MAPK4, MBD2, MC2R, MED14, MIA2, MIER2,
MIR600HG, MKS1, MLF1, MMS19, MOGAT2, MRM1, MS4A5, MT1H, MTSS2, NAAA, NAG18, NEK4, NEU3, NOX5, NPBWR2, NPHP1, NPLOC4, NPY2R, NR6A1, NRP1, NSD2, NTN1, ONECUT2, OPRM1, OR10C1,
OR1A1, OR1D2, OR1F2P, OR2B6, OR2H1, OR5I1, OR7C1, OSM, PART1, PARVA, PBOV1, PCDHA2, PCDHA9, PCDHGA1, PCDHGA10, PCDHGB5, PCDHGC3, PCNX2, PDCD11, PDE6G, PELP1, PHYHIP, PIGO, PKNOX2, PLA2G3,
PLAA, PLCH1, PLOD3, POU3F1, PPIA, PREX2, PRKAA2, PRPF39, PRPS1L1, PRSS53, PSMA7, PTPN9, PTPRB, PTPRJ, PTPRN, QSER1, QTGAL, R3HDM1, RASGRF1, RBFA, RBMXL2, RFX3, RGP1, RGSL1, RHO,
RIF1, RIMBP2, RORC, RPE, RPF1, RPL24, RPS3A, RPS6, RRH, RS1, RTEL1, RUNX2, RUVBL1, S100PBP, SAFB, SAGE1, SCNN1G, SCUBE3, SERBP1, SF3A1, SFT2D2, SIGLEC7, SIRPB1, SIRT6, SLC14A2,
SLC19A4P, SLC34A1, SLC4A5, SLC66A1, SLC68A1, SLC6A6, SMC1A, SRY, ST7L, SYN2, SYNCRIP, SYPL1, TACR1, TAS2R13, TAS2R16, TAS2R4, TAS2R7, TBCD, TCP10L3, TDRD1, TEK, TESPA1, TEX13A, TEX13B, THPO,
TIMELESS, TLR4, TMC7, TMCO1, TMSB10, TPD52L2, TRBV10-2, TRPM6, TRPV5, TSPY1, TTC22, TUBA8, TUBGCP2, UBE2I, UBQLN3, UCP3, USP27X, VPS13A, VPS13C, XRCC6, YIF1B, ZIC4, ZNF236, ZNF253, ZNF471
